# Cytarabine_SNU-1

Organism: Homo sapiens
Source: Harmonizome dataset Tahoe Therapeutics Tahoe 100M Perturbation Atlas
Set type: drug perturbation
Association: gene-drug perturbation associations by differential expression of gene following drug perturbation
Measurement: gene expression by RNA-seq

Cytarabine perturbation in SNU-1 cell line (Tahoe Therapeutics)

Increased expression (100):
ITGB1, GBE1, ADAM10, PNISR, RBPJ, FLNB, NCKAP1, GOLGA4, ARL4C, EEF2, ZNF292, SMNDC1, RPS6, HDAC9, RPS12, PRELID2, SBF2, P4HA1, OGA, IBTK, MINDY2, PPP3CA, SET, ZEB1, EIF4A2,
ARID4B, NAP1L1, TXNIP, RPS2, ZMYM2, MXI1, RPL26, PYGB, UBA6, TPD52, YEATS2, SERPINB1, DNAJC5, MKLN1, TMEM41B, BNIP3, ANKRD36, COG5, SQSTM1, SLMAP, NAMPT, PGK1, PRKRIP1, EML4, EIF1,
CNOT6L, PUM2, MLLT3, ANKRD12, PPP2R2A, HSP90AB1, DENND4A, TPR, EEF1A1, SCAF8, DAPK3, ADAM17, FAM13A, SPAG9, PTBP2, ERO1A, NFE2L1, RBM25, RPS8, USP34, ARGLU1, PTMA, PHIP, KIF5B, CAMTA1,
ABHD12, PHF3, HELZ, TMEM65, RPL7, NCOR1, PICALM, NUP58, RO60, ZFAND3, TGFBR3, TIAL1, EZH1, MAP3K14, BIRC2, MAP4K5, TRPM7, MBD5, SERINC1, ELP2, NBAS, STAG2, ANKRD36C, DHX15, MAP3K2

Decreased expression (100):
- GAPDH (glyceraldehyde-3-phosphate dehydrogenase)
- SCD (stearoyl-CoA desaturase)
- PKM (pyruvate kinase M1/2)
- CITED2 (Cbp/p300 interacting transactivator with ED-rich tail 2)
- BMP10 (bone morphogenetic protein 10)
- HSPA5 (heat shock protein family A (Hsp70) member 5)
- FOXP1 (forkhead box P1)
- CPED1 (cadherin like and PC-esterase domain containing 1)
- SHC1 (SHC adaptor protein 1)
- ENO2 (enolase 2)
- LOC112694756 (uncharaterized LOC112694756)
- POTEF (POTE ankyrin domain family member F)
- IARS1 (isoleucyl-tRNA synthetase 1)
- HDLBP (high density lipoprotein binding protein)
- PFN1 (profilin 1)
- GLI3 (GLI family zinc finger 3)
- RPLP0 (ribosomal protein lateral stalk subunit P0)
- SSBP2 (single stranded DNA binding protein 2)
- NFE2L2 (NFE2 like bZIP transcription factor 2)
- CALR (calreticulin)
- TMSB10 (thymosin beta 10)
- SLC7A1 (solute carrier family 7 member 1)
- GLI2 (GLI family zinc finger 2)
- LDHA (lactate dehydrogenase A)
- CAMKMT (calmodulin-lysine N-methyltransferase)
- ZMYND8 (zinc finger MYND-type containing 8)
- ZNF438 (zinc finger protein 438)
- RBMS3 (RNA binding motif single stranded interacting protein 3)
- TJP1 (tight junction protein 1)
- FTL (ferritin light chain)
- RPLP1 (ribosomal protein lateral stalk subunit P1)
- S100A4 (S100 calcium binding protein A4)
- TXNRD1 (thioredoxin reductase 1)
- RPL13A (ribosomal protein L13a)
- HSPB1 (heat shock protein family B (small) member 1)
- HSP90B1 (heat shock protein 90 beta family member 1)
- LOC102724023 (glutamine amidotransferase class 1 domain containing 3B)
- TACC2 (transforming acidic coiled-coil containing protein 2)
- PKP4 (plakophilin 4)
- STAT1 (signal transducer and activator of transcription 1)
- SPRY4 (sprouty RTK signaling antagonist 4)
- SP100 (SP100 nuclear body protein)
- CYB5B (cytochrome b5 type B)
- PRUNE2 (prune homolog 2 with BCH domain)
- RPS11 (ribosomal protein S11)
- ANKRD17 (ankyrin repeat domain 17)
- ANKRD11 (ankyrin repeat domain 11)
- PRG2 (proteoglycan 2, pro eosinophil major basic protein)
- FBLN2 (fibulin 2)
- PDE7B (phosphodiesterase 7B)
- HEG1 (heart development protein with EGF like domains 1)
- ZNFX1 (zinc finger NFX1-type containing 1)
- SPATS2L (spermatogenesis associated serine rich 2 like)
- GNB1 (G protein subunit beta 1)
- RPL35A (ribosomal protein L35a)
- PARP14 (poly(ADP-ribose) polymerase family member 14)
- CANX (calnexin)
- RPL28 (ribosomal protein L28)
- DOCK3 (dedicator of cytokinesis 3)
- PRDX2 (peroxiredoxin 2)
- FER1L6 (fer-1 like family member 6)
- EIF2AK2 (eukaryotic translation initiation factor 2 alpha kinase 2)
- YBX1 (Y-box binding protein 1)
- RAB7A (RAB7A, member RAS oncogene family)
- CTIF (cap binding complex dependent translation initiation factor)
- RPL31 (ribosomal protein L31)
- RRBP1 (ribosome binding protein 1)
- RPS24 (ribosomal protein S24)
- EGFR (epidermal growth factor receptor)
- CRPPA (CDP-L-ribitol pyrophosphorylase A)
- CDC42BPA (CDC42 binding protein kinase alpha)
- SLC41A1 (solute carrier family 41 member 1)
- RPS19 (ribosomal protein S19)
- TAPBP (TAP binding protein)
- DOCK1 (dedicator of cytokinesis 1)
- ALDH1A2 (aldehyde dehydrogenase 1 family member A2)
- RPL8 (ribosomal protein L8)
- NT5C2 (5'-nucleotidase, cytosolic II)
- EIF3H (eukaryotic translation initiation factor 3 subunit H)
- ATP1B3 (ATPase Na+/K+ transporting subunit beta 3)
- RPS5 (ribosomal protein S5)
- RPL27A (ribosomal protein L27a)
- EEF1G (eukaryotic translation elongation factor 1 gamma)
- RPS4Y1 (ribosomal protein S4 Y-linked 1)
- ACTG1 (actin gamma 1)
- RHOA (ras homolog family member A)
- EZR (ezrin)
- IFITM3 (interferon induced transmembrane protein 3)
- SLC7A11 (solute carrier family 7 member 11)
- AFF4 (ALF transcription elongation factor 4)
- COPB2 (coat protein complex I subunit beta 2)
- TNFRSF10B (TNF receptor superfamily member 10b)
- BSG (basigin (Ok blood group))
- MLIP (muscular LMNA interacting protein)
- ZBTB38 (zinc finger and BTB domain containing 38)
- TTC3 (tetratricopeptide repeat domain 3)
- TBL1XR1 (TBL1X/Y related 1)
- GCLM (glutamate-cysteine ligase modifier subunit)
- TNFRSF11B (TNF receptor superfamily member 11b)
- CALM1 (calmodulin 1)
